CPC006 HEC108 6H-hdac6 inhibitor isox-10.0
Homo sapiens, Enrichr library LINCS L1000 Chem Pert

Set type: genes differentially expressed after treatment with a drug or compound
Resource: https://clue.io/

Up-regulated or higher (77):
ACAT2, ACKR4, ADA, ADAMTS8, ADRA1A, AKR1C2, ALAS1, AMDHD2, AMZ2, ARF3, ARHGAP28, ARPP19, ATP6V0A1, ATP6V1G1, BBIP1, C10orf95, CA12, CALCRL, CAPN9, CCNA1, CDK10, CDKN2A, CMPK1, COL18A1, CPNE3,
CPNE6, CRH, CTBP2, CXCL3, DDX19A, DNASE1L3, DUSP1, ECEL1, ECPAS, EPS8, GALNT10, GHR, GNAI2, H2AX, HAB1, HIC2, IDH3B, IGFBP1, IL16, IL27RA, IMP4, ISOC1, ITGB3, KIAA0319L, KIF18A,
KRIT1, LAMA3, MACROH2A1, MAP3K4, NOLC1, NPBWR2, NPRL3, NR2F6, OGFRL1, PATJ, PLXND1, PMP22, PMPCA, PNLIPRP2, PROS1, PRRC2C, RADX, RARB, RETREG2, RIPOR1, SLC25A4, ST3GAL6, TAF7L, TAF9B, TCF20,
UCP3, ZNF586

Down-regulated or lower (70):
- EPRS1 (glutamyl-prolyl-tRNA synthetase 1)
- METRN (meteorin, glial cell differentiation regulator)
- CASP3 (caspase 3)
- CAND1 (cullin associated and neddylation dissociated 1)
- CYP2A7P1 (cytochrome P450 family 2 subfamily A member 7 pseudogene 1)
- GHITM (growth hormone inducible transmembrane protein)
- MAPKAPK2 (MAPK activated protein kinase 2)
- RFX5 (regulatory factor X5)
- KNL1 (kinetochore scaffold 1)
- ZNF79 (zinc finger protein 79)
- ERC2 (ELKS/RAB6-interacting/CAST family member 2)
- ADM (adrenomedullin)
- TCF7 (transcription factor 7)
- PODNL1 (podocan like 1)
- ATP5PD (ATP synthase peripheral stalk subunit d)
- HLF (HLF transcription factor, PAR bZIP family member)
- HHEX (hematopoietically expressed homeobox)
- SH3BP5 (SH3 domain binding protein 5)
- FBN1 (fibrillin 1)
- SFN (stratifin)
- KYAT3 (kynurenine aminotransferase 3)
- ATP5MJ (ATP synthase membrane subunit j)
- ARMH3 (armadillo like helical domain containing 3)
- DNAH17 (dynein axonemal heavy chain 17)
- EIF4A1 (eukaryotic translation initiation factor 4A1)
- DDX23 (DEAD-box helicase 23)
- RECK (reversion inducing cysteine rich protein with kazal motifs)
- ATXN2L (ataxin 2 like)
- NUS1P3 (NUS1 pseudogene 3)
- CD28 (CD28 molecule)
- IFNGR1 (interferon gamma receptor 1)
- AIMP2 (aminoacyl tRNA synthetase complex interacting multifunctional protein 2)
- PVRIG (PVR related immunoglobulin domain containing)
- TMCO1 (transmembrane and coiled-coil domains 1)
- DAXX (death domain associated protein)
- OGT (O-linked N-acetylglucosamine (GlcNAc) transferase)
- ZNF787 (zinc finger protein 787)
- GABRR2 (gamma-aminobutyric acid type A receptor subunit rho2)
- NOSIP (nitric oxide synthase interacting protein)
- TMEM258 (transmembrane protein 258)
- PSMC6 (proteasome 26S subunit, ATPase 6)
- DMAC2L (distal membrane arm assembly component 2 like)
- PCM1 (pericentriolar material 1)
- B4GALT3 (beta-1,4-galactosyltransferase 3)
- FAM222B (family with sequence similarity 222 member B)
- JMJD6 (jumonji domain containing 6, arginine demethylase and lysine hydroxylase)
- NOX1 (NADPH oxidase 1)
- CYTH1 (cytohesin 1)
- SLC22A1 (solute carrier family 22 member 1)
- GET1 (guided entry of tail-anchored proteins factor 1)
- PRDX6 (peroxiredoxin 6)
- ADH5 (alcohol dehydrogenase 5 (class III), chi polypeptide)
- AASDHPPT (aminoadipate-semialdehyde dehydrogenase-phosphopantetheinyl transferase)
- CERS4 (ceramide synthase 4)
- DOCK6 (dedicator of cytokinesis 6)
- TNPO2 (transportin 2)
- GCAT (glycine C-acetyltransferase)
- NR1H2 (nuclear receptor subfamily 1 group H member 2)
- ALMS1 (ALMS1 centrosome and basal body associated protein)
- NIPSNAP1 (nipsnap homolog 1)
- EIF1AX (eukaryotic translation initiation factor 1A X-linked)
- COL8A1 (collagen type VIII alpha 1 chain)
- AARSD1 (alanyl-tRNA synthetase domain containing 1)
- CCNI (cyclin I)
- RAC2 (Rac family small GTPase 2)
- PTPRF (protein tyrosine phosphatase receptor type F)
- DHRS2 (dehydrogenase/reductase 2)
- AASS (aminoadipate-semialdehyde synthase)
- ZNHIT6 (zinc finger HIT-type containing 6)
- DPYD (dihydropyrimidine dehydrogenase)
